Organism: Homo sapiens
Source: Harmonizome dataset LINCS L1000 CMAP Signatures of Differentially Expressed Genes for Small Molecules
Set type: small molecule perturbation
Association: gene-small molecule associations by differential expression of gene following small molecule perturbation
Measurement: gene expression by L1000 assay

Increased expression (59):
TPSAB1, TPD52L1, NELL2, TGFBI, ARHGEF2, DUSP1, TBC1D9, GPX3, XIST, MMP7, LEF1, TNFRSF21, LXN, PPARD, SERPINA3, TSPAN13, RBP1, GNG11, TF, NTS, OLFM1, MT1M, CPS1, DCN, CRIP1,
RTN2, H1-0, TPSB2, DHRS7, GLRX, EPHA4, SYNGR3, IER3, CD40, PDGFC, CHI3L1, PNPLA4, CPB1, CRABP2, SLC11A2, NEFH, RFX5, PXMP2, TM4SF1, MMD, NPTX2, MLLT11, APOC1, ANXA3, PBX1,
1060P11.3, ITPR1, STEAP1, MAP2K5, CD52, TFPI2, RGS10, POLD4, ALOX5

Decreased expression (41):
HOMER3, TUBB2A, BPTF, CCND1, PCOLCE2, COL5A2, DDX3Y, POSTN, WSB1, AKAP1, PTHLH, SNX7, PODXL, CXCL13, ACTA2, FNDC3B, RBPMS, MBP, DDC, COMP, AK4, KRT14, VGLL1, IL6R, RPS4Y1,
MLEC, MFAP5, TOX, CD24, SPATS2L, FAM3C, KRT5, DLK1, TKTL1, S100A7, TFAP2B, CDKN1B, S100A2, TCF4, PDGFA, LPCAT1

Gene set: BRD-K23282736_-666_MCF7_6.0_h_10.0_um
